# PTK7_knockdown_185_GSE50138

Organism: Homo sapiens
Source: Enrichr library Kinase Perturbations from GEO
Set type: genes differentially expressed after knockdown, knockout, mutation or overexpression of the named gene
Resource: http://www.ncbi.nlm.nih.gov/geo/

Up-regulated or higher (300):
ABCA6, ACBD5, ACTL7B, ADAM6, ADAMTS4, ADCYAP1, AFF4, AHSP, ALDH3A2, ALOXE3, ANKDD1A, AP3S2, APOA5, APOBEC2, APOL4, AQP2, ASB11, ATP13A4, B3GNT1, BIN2, BPIFA4P, BTF3P9, BTN1A1, C10orf53, C3orf52,
CACNA1F, CACNA2D3, CACNG3, CAGE1, CARD18, CASP5, CATSPER4, CBLN2, CBR3, CBX3, CCDC172, CCDC39, CCDC54, CCL25, CD101, CD27, CHRM3, CHUK, CLSTN2, CLVS1, CNGB3, COL11A1, COL19A1, COL25A1, COL4A3,
COL6A5, COQ2, CPO, CPS1-IT1, CRLF2, CRYM, CUL3, CX3CR1, CXCL10, DACT3, DCN, DENND4A, DERL2, DNAAF6, DNAJC19, DNAJC8, DNASE2, DNASE2B, DNTT, DOCK2, DRC1, DYDC1, DYNLT5, EIF1, EPS15L1,
EZR, F10, FABP4, FAM135B, FAM174B, FAM241B, FAM9B, FAP, FASTKD1, FCER1G, FCER2, FCRL4, FFAR3, FGG, FIBIN, FLG2, FLJ32790, FOXP3, FSTL5, GALNT15, GC, GCNT7, GDPD2, GFRAL, GKN1,
GMCL2, GNB5, GNG12, GOLGA2P9, GOLGA7B, GPHB5, GPR119, GPX6, GRIP2, GSG1, GZMB, HCN4, HLA-DPB2, HPX, HSPA12B, HTN1, HTRA4, IGKC, IL15RA, IL23R, INMT, INSC, IQCF1, IRAG2, IRS4,
IRX2-DT, ISG20L2, ITGB5, KCNE2, KCTD4, KLK2, KRTAP19-8, KRTAP22-1, L1CAM, LECT2, LINC00028, LINC00951, LINC02716, LINC02880, LINC02899, LIPT2, LOC100128988, LOC100130507, LOC100288160, LOC100996455, LOC148696, LORICRIN, LRP1B, LRPAP1, LRRC37A11P,
LRRTM2, LYRM9, MAGEB18, MAP3K19, MBD3L1, MIR182, MIR202, MIR216A, MIR26A2, MIR30B, MIR516B1, MOBP, MOCS2, MPL, MRPL50, MS4A12, MS4A15, MS4A6E, MS4A8, MST1, MUC6, MYDGF, MYH11, MYL2, NANOGNB,
NAP1L4, NDFIP1, NDUFAB1, NECAB1, NOBOX, NPAS4, NPC2, NPHS2, NXPE2, OR10K2, OR1E2, OR1L3, OR2B3, OR4N3P, OR52K2, OR5M8, OR5P2, OR6M1, OR6N1, OR7E13P, OSTC, OSTCP1, OVGP1, PAFAH2, PDE1A,
PDGFRB, PHETA1, PHYHIP, PI3, PI4K2A, PIP5K1B, PKD1L1, PKDREJ, PLA2G15, PNLDC1, PNLIPRP2, PPTC7, PROM1, PRR11, PRR32, PSMA5, PTAR1, PTPRN, PTPRR, R3HDM4, RABGGTB, RAG2, RBMXL2, RDM1, RFX4,
RFX6, RGCC, RGS1, RGS22, RLN1, RNU105C, RPL18, RPL21P44, RPS2, RPS28, RPS6KB2, RPTN, RRAS2, RRH, RSPO2, RTP3, RYK, SAP30, SAPCD2, SARAF, SCARA3, SCGN, SDF4, SDR42E1, SELE,
SELENOM, SEM1, SERTAD4BP, SFRP5, SGK2, SH2D3C, SLAMF7, SLC25A51P1, SLC46A2, SLC6A18, SMIM3, SMU1, SPATA9, SPDYE4, SPINT3, SPOCK2, SPTBN4, ST8SIA2, STPG4, TAF13, TCEAL5, TDRD6, TEKT3, TEX11, TINAG,
TLX1, TMEM239, TMEM43, TMEM78, TMPRSS11D, TNFRSF10C, TREX2, TRH, TSSK3, TTLL7, UBXN2A, UFL1, UNKL, VN1R5, WDR89, WEE2-AS1, WFDC8, XIAP, YPEL4, ZFY, ZNF474, ZNF491, ZNF703, ZNF787, ZPBP2

Down-regulated or lower (300):
ACTL6A, ADAM29, ADAM30, ADAMDEC1, ADH6, AGTPBP1, AKIP1, AKR7A2P1, ALDH1A2, ALG8, ALK, AMELY, AMTN, ANGPTL5, ANGPTL7, ANKRD11, ANP32CP, ANXA13, AP3B1, ARFGEF1, ART3, ASB4, ASXL2, B3GALT5, B3GNT8,
BATF, BBX, BCKDHB, BIRC8, BMPR1A, BMX, BTF3P11, C11orf58, C2orf80, C7, CADPS2, CAMK1G, CASP12, CATSPERD, CC2D1A, CCDC158, CCDC83, CDON, CEP250, CEP95, CER1, CFAP126, CFAP47, CHAF1B, CHMP4B,
CHP1, CLDN20, CLDN8, CLEC12B, CLIC5, CLPS, CLRN3, COL10A1, COPS2, CRIPT, CSNK1G2, CTAGE10P, CXCL11, DBIL5P2, DBX2, DCAF8L1, DCDC1, DCST2, DDB1, DEFB135, DLG2, DNASE1, DUOX2, EHMT1, EIF3L,
ENOSF1, EXOSC10, EYA3, FAM181B, FAM9A, FGF7, FMOD, FYB1, G6PC2, GABRA6, GAPVD1, GDI2, GGA3, GGCX, GMFG, GNLY, GPR101, GPR65, GRIK1, GRIPAP1, GSE1, GTF3A, GUCY2C, HAP1, HEPHL1,
HLA-DQB2, HPS6, HSD17B4, HSD3B1, IDO1, IGFL3, IL5RA, INO80B, IQCK, ITPKB, ITPRIPL2, KCNA2, KCNJ13, KCNK10, KDM2B, KIF3B, KLHL9, KRT1, KRTAP19-4, LANCL1, LAX1, LINC00305, LINC00597, LINC00612, LINC01620,
LINC02875, LMNTD1, LOC100129831, LOC100130433, LOC401052, LRRC18, LRRC31, LYZL6, MAP3K4, MAVS, MCM3AP, MCM6, MED18, MFF, MIR125B2, MIR455, MIRLET7D, MKRN9P, MMACHC, MOV10, MSI2, MTERF2, MTRF1, MUSK, NASP,
NAXE, NCOR1, NDRG3, NDUFAF7, NEBL, NFX1, NPAT, NR2C2, NRXN1, NT5DC2, NTS, NUDT21, NXPE1, NYNRIN, ODAM, OGFRP1, OR13C9, OR13G1, OR2A2, OR4D2, OR5E1P, OR5F1, OR5K4, OR5V1, OR7D2,
OR7E24, OR8H3, P2RY13, PAGE3, PDE7A, PDS5A, PDZD9, PEX26, PFKL, PFN1P2, PFN4, PGK1, PIGQ, PIPSL, PLEK, PLET1, PLRG1, PLXNA4, PMPCB, PNLIPRP3, PPP1R2B, PPP1R2P1, PPP1R8, PPP6C, PRKRA,
PROKR2, PRPS2, PRRC2A, PRSS35, QARS, RAI1, RALGAPA2, RECQL5, RFWD3, RGN, RGS21, RHOG, RMI1, RNF213, RNF31, RNU6ATAC, RPL36AL, RSKR, RSL1D1, S100A13, SAMSN1, SCAMP1, SCAND2P, SCGB2A2, SDE2,
SEC16A, SEPTIN6, SF3B2, SIAH1, SIL1, SLC12A6, SLC25A52, SLC27A1, SLC31A1, SMARCC2, SNED1, SNORD113-4, SNORD115-10, SNORD115-15, SNORD115-32, SNORD115-4, SNORD115-48, SNORD94, SNRPE, SPECC1L, SPO11, SRSF8, SSBP1, STAC2, STATH,
SULT1B1, SUMO2, SUMO4, TADA2A, TARBP1, TAS2R40, TFF3, THADA, THBS2, TIGD5, TIMMDC1, TIRAP, TLCD1, TMC3, TMEM106C, TMEM178A, TMEM203, TMEM225, TMEM94, TMPO, TOR1A, TOX3, TRDN, TRIM8, TRIP12,
TRMT10C, TRPC6, TSLIG3A, TUBB, TXNDC9, U2SURP, UBE2I, UBE2K, ULK4, UPF2, UTY, WDR36, WFDC9, YARS2, YWHAZ, ZAR1L, ZC2HC1B, ZFAT, ZNF473, ZNF479, ZNF514, ZNF623, ZNF700, ZNF852, ZSCAN31

Study: GSE50138
